Silenced gene: SUPT3H
Species: Homo sapiens
Database: CM4AI KOLF21J CRISPRi Gene Perturbation Atlas, Harmonizome

Up-regulated genes (273):
MBTPS1, POTEI, ADGRE3, C1orf185, CXCL16, MAP10, GRIN3B, CORIN, STARD5, ETV3L, OR56A4, SCAP, ACOX2, MAGED4, STING1, LGALS7B, SLC22A4, C8orf89, PDZRN4, DEPP1, GSTT2, PGA3, GATA2, ARMC6, PHOX2A,
C3orf80, SDR16C5, KCTD3, PSCA, SOX18, SLC1A1, HMG20B, IGLON5, PERM1, PRSS38, CIAO2B, TRAM1L1, CHRNA6, TTLL2, S100A3, PIWIL1, CMKLR1, MAJIN, IGFBP5, TSPAN4, SPMIP7, SLC26A9, AVPR1B, FATE1, CATSPER1,
DCLK1, TTBK1, FES, GDF7, PAPOLB, EQTN, CXorf58, C11orf87, LRRC10B, ARHGEF40, SPON2, KRTAP10-5, B3GNT6, SGSM1, ZNF467, HAPSTR1, AMER3, KLK1, CMTM2, ABHD5, NOTO, PKD2L1, GOLGA6L4, CBR4, SLC25A43,
DDTL, RIC3, CGB2, NRF1, PRSS50, CNNM1, CPLX3, HPGDS, FEV, NMBR, DAO, LRRC55, VCX3A, LRRC46, NUTM2F, ITM2B, CFAP144, TMEM163, AADACL3, SPI1, CHI3L2, TECTA, MFAP5, MAB21L2, BCORL1,
CSNK1E, SPATA31H1, EPX, OR52N4, C1QTNF1, GJB6, STAB2, OTUD6A, SLC39A9, F2R, FLI1, GINS1, ASPA, C11orf91, ANXA2R, IER5, BAIAP3, CLDN22, OPRK1, DRD3, ACOD1, ESRP1, PLA2G4E, ITPR1, CSNK1G2,
ARHGDIB, CCL25, ALX4, INO80D, TCHH, WFDC6, SHCBP1, MFNG, ZNF25, BIRC3, SMYD1, C6orf163, IGF2, TMEM31, MLANA, ERMN, PIK3C2G, IL27, NBPF8, PHF12, KCNK13, TTLL8, FRMPD2, SIL1, MPP4,
PCDHGB1, CRYZL1, PIGH, PARP10, TLDC2, COG6, PRSS21, ANKRD2, MAPKAPK3, CYLC1, GPR85, TMPRSS15, LRRC8A, SELL, SEMA5B, ATOH8, EIF2AK2, EIF5AL1, FSCN2, ABCA6, PDE7B, RAG1, IREB2, TDRD10, RAB28,
OCM, CDC6, CFAP95, ITFG2, RPH3A, H2BC11, DMP1, MAEL, KIFC3, CDK5R2, TEX12, MYH6, SST, WAC, FETUB, ASCL3, DNAJC5G, ADAP1, GARIN1A, RARA, KLK4, HLA-DQA1, ZMYND10, SPDEF, ZNF551,
MYO7A, TEX38, MPZL3, OTOF, ZBTB16, COL27A1, TTI2, RGS3, ALAS2, SLC6A13, HTR3E, CFAP47, HESX1, C5orf24, DUSP8, GZMA, LMOD2, S100A14, NDUFS5, TEKT5, OR5P3, LGALS12, ADGRL3, EDN1, CHRM4,
AKR1C2, RXRG, STEAP4, VIT, BTG4, SLC25A13, OLIG1, DOP1B, SHOX2, C1QTNF8, CHIT1, NXPH1, ARMC3, KCNE4, LCN10, R3HDM2, WDR97, PRPF6, IGSF1, H2AC6, APOL3, DAPK3, FAM186A, ACOX1, PLGLB1,
IQCM, VSIR, ABCC3, USP28, CLEC18A, ACBD4, HCRTR2, SLC12A3, ASB12, BSX, KCNT1, GINM1, PKP1, FAM90A12, ZNF552, ETV2, COL10A1, CD6, CFAP57, FBXO41, TEX36, DUXB, HES7
